# Suv39H1-Low Migratory Populations Cervical GSE103792 1

Organism: Homo sapiens
Source: Enrichr library RNAseq Automatic GEO Signatures Human
Set type: genes differentially expressed between conditions of a GEO RNA-seq study

Up-regulated or higher (250):
SLC25A45 MYO5C H2BC11 SEMA4C FLOT1 SERPINB4 REEP3 ARMCX4 SLC5A6 H2BC18 TRIM8 SESN2 SLC12A7 SOCS5 RABL2A PABPC1L ZNF276 CPS1 SNAPC1 SLC6A16 MUC16 RRAD ZKSCAN8 ZSCAN29 JCHAIN
CEACAM19 ZNF12 COBL ZNF587 MAPKBP1 EPGN TLX1 MATN3 SOCS2 NKD2 B3GALT4 TJAP1 ZNF814 MYH14 KDM6B STC1 CASP8 IFITM1 CHST10 ENO2 LPIN1 IL9R LANCL1 SPRED3 IGFBP7
SECTM1 FMNL1 ITGB4 ADARB1 OASL PPP1R15A RGPD8 TYSND1 STAG3 RP11-439M15.1 TAF1 ZDHHC11 SOCS3 SORT1 SGPL1 BTNL9 CLK3 LENG8 RSKR CCDC57 KRT8P12 INO80D SASH1 CDKN1A CCL5
CH507-42P11.8 MDM2 SERPINB3 CBFA2T3 FAM228B SLC35B3 MYL9 GATD3 PCBD1 CEP68 ARIH1 CD7 SLCO4A1 DNAAF3 H2BC8 SLC5A3 NABP1 SYMPK CTD-2083E4.5 CLASP1 ZNF514 COL4A4 FER1L4 ABCC10 CADM4
CHKB-CPT1B FOSL2 MFSD6 TMC6 LCOR PDE4C PPFIBP2 IL6 CNGB1 H1-12P GDF15 LDLR DNAJC10 MNT KMT2B QPCTL RGPD6 MCAM UBE2D1 VARS2 FBN2 CYFIP2 CYB5D1 SCAND2P CXADR
TEP1 BZW1 CCDC71L NFKB2 CCDC120 ECI2 PALM IFIT1 SYNE1 IFIT2 LSR COL17A1 BCAM TRIM66 SGK1 NADSYN1 PDP1 CLDN9 TMTC1 PRICKLE4 ROPN1L ALDH1A2 U2SURP CFLAR SH3YL1
CYP20A1 ACHE ZEB2 BPTF GRIN2C MARK4 AMMECR1L PLA2G12B DPYSL4 ATP8B4 ZNF516 NHLH2 ISYNA1 FCGRT PIKFYVE ABI2 NPIPB5 SNX33 FOXL2NB ACER2 EREG MUC3A DPY19L3 H4C8 MAP7
OVOL2 ARID5B ZC3H12A UBAP1L SAMD4A VRK3 CES3 IGFL1P1 SDR42E1 CSGALNACT1 MYPN BTG2 RP11-1023L17.1 PDIA6 PSD4 GPR87 ADAMTSL4 ITSN2 THNSL2 JAK3 RREB1 ZNF8 EHBP1L1 ZDBF2 CLCN6
FDXR SLC39A6 AC009336.19 EFNA1 TNNT1 STAT2 EPCAM EML2 HERC4 NECTIN4 TP53INP1 CAD EP300 ZNF587B ZNF224 IGSF10 TEAD3 PUM2 ATXN3 ICOSLG ZSCAN9 CSF2RA MTHFR DHRS2 RRP12
NPR2 SEMA4B NPHP3 ADM5 INPP5F ELMO1 CXCL2 ZFP36 DEF6 ADAM12 HHLA2 BBS1 LMAN1L LRRC37A3 OTOGL LRATD2 CLCA2 AEN AIFM2 DTWD1 TNFRSF10B JMJD1C UGCG JRK TM4SF1

Down-regulated or lower (250):
ABHD10, ADGRB2, ADIRF, ADORA1, AKIP1, ALCAM, ANGPTL4, ANXA6, AOPEP, APPL1, ARHGEF26, ARL15, ASF1B, ASS1, ATOX1, BBLN, BRK1, BRME1, C4orf46, CAMK1D, CAMK4, CCDC3, CCNE2, CCNH, CD320,
CD47, CD9, CDC37, CDC6, CDK2, CENPU, CEP15, CEP78, CHAF1A, CHAF1B, CKLF, CLIC3, CLIC4, CLMB, CLSPN, CLTB, CMC2, CMPK1, CNN3, COL5A1, COLGALT1, COTL1, CPNE2, CPQ, DAP,
DDAH1, DDX49, DNAJC1, DNER, DPYD, DSN1, DTL, DYNLT1, DYNLT3, EDF1, ELOVL6, EML5, EPB41L2, EPS8, ERMP1, ESCO2, EVI5L, EXO1, EZH2, FAM111B, FARP1, FBXO5, FEN1, FH, FHL1,
FLRT2, FOXN3, FRMD3, GADD45GIP1, GAS2L1, GDI2, GGCT, GINS2, GINS3, GLIPR1, GNAO1, GOLM1, GPHN, GPX1, GPX4, GSTM3, GUCY1A2, GXYLT2, GYG1, HABP4, HACD1, HAUS8, HIGD1A, HJURP, HOMER3,
HPSE, HSD17B4, HSDL2, IL13RA2, IL17RB, IL27RA, IL32, INPP4B, JAZF1, KANK2, KDELR3, KITLG, LACTB2, LHFPL6, LMO4, MAP2K2, MAP4, MASTL, MCM10, MED21, MELTF, MKX, MMP2, MMP24OS, MRAS,
MRPL17, MSANTD3, MSRA, MUC5AC, NANS, NCS1, NDUFA13, NEBL, NET1, NGEF, NIPSNAP3A, NOG, NPTXR, NQO1, NR2F1, NRP1, OAF, OLFM1, OSBPL10, OSTF1, PARVB, PBX3, PCDHB13, PCDHB14, PCNA,
PDLIM4, PEA15, PGM1, PHYH, PI3, PI4K2B, PID1, PIK3R2, PIP4K2A, PKIA, PKN1, PKP1, PLA2G4A, PLAGL1, PLCE1, PLPPR2, POLA2, POLD3, PPP3CA, PRDX2, PRIM1, PRKCA, PRPS2, PYGL, RAD18,
RAD54B, RAP1GDS1, RASSF1, RBMS3, RDX, RFC2, RFC3, RFC4, RFC5, RHOBTB3, RIBC2, RIMS4, RNF20, RP11-73M18.2, RPA2, RPL36, RPS28, RRM1, RSU1, S100A10, S100A16, S100A6, SCARA3, SCFD2, SDC3,
SEC61B, SEMA3F, SESTD1, SH3BGRL3, SH3GL1, SHCBP1, SKA1, SLC25A1, SLC44A2, SLC6A17, SLPI, SNCG, SOBP, SRD5A1, STIL, STMN3, SUV39H2, SYTL4, TACSTD2, TBC1D4, TBX15, TCF19, TCF7, TEX30, TIFA,
TIMP1, TLCD4, TLE5, TMEM106C, TMX4, TNFAIP8, TPM4, TRIM16, TRIR, TRPC1, TTLL7, TUBA4A, TUBB3, TXNDC15, UBR7, UCK1, UCP2, UHRF1, UQCR11, VDR, WDHD1, WLS, WSB2, YME1L1, ZNF367

Study: GSE103792
